Gene set: LJP009 PC3 24H-JNJ-38877605-0.37
Species: Homo sapiens
Database: Enrichr library LINCS L1000 Chem Pert
Set type: genes differentially expressed after treatment with a drug or compound
Resource: https://clue.io/

Up-regulated or higher (23):
- AGR2 (anterior gradient 2, protein disulphide isomerase family member)
- AHNAK2 (AHNAK nucleoprotein 2)
- BAZ1A (bromodomain adjacent to zinc finger domain 1A)
- CD9 (CD9 molecule)
- CEACAM5 (CEA cell adhesion molecule 5)
- CEACAM6 (CEA cell adhesion molecule 6)
- CLC (Charcot-Leyden crystal galectin)
- COL1A1 (collagen type I alpha 1 chain)
- CXCL8 (C-X-C motif chemokine ligand 8)
- CYCS (cytochrome c, somatic)
- EAPP (E2F associated phosphoprotein)
- FABP1 (fatty acid binding protein 1)
- GPNMB (glycoprotein nmb)
- GREM1 (gremlin 1, DAN family BMP antagonist)
- HMGA1 (high mobility group AT-hook 1)
- JAG1 (jagged canonical Notch ligand 1)
- KRT19 (keratin 19)
- S100P (S100 calcium binding protein P)
- SUCLG2 (succinate-CoA ligase GDP-forming subunit beta)
- THBS1 (thrombospondin 1)
- TOB1 (transducer of ERBB2, 1)
- TXNIP (thioredoxin interacting protein)
- VDAC1 (voltage dependent anion channel 1)

Down-regulated or lower (22):
- ARMCX6 (armadillo repeat containing X-linked 6)
- AZGP1 (alpha-2-glycoprotein 1, zinc-binding)
- CGRRF1 (cell growth regulator with ring finger domain 1)
- CKM (creatine kinase, M-type)
- CX3CR1 (C-X3-C motif chemokine receptor 1)
- GCH1 (GTP cyclohydrolase 1)
- HOXC6 (homeobox C6)
- KRT6B (keratin 6B)
- MYBPC1 (myosin binding protein C1)
- NEB (nebulin)
- PMM2 (phosphomannomutase 2)
- PNMA2 (PNMA family member 2)
- POP4 (POP4 ribonuclease P/MRP subunit)
- PTN (pleiotrophin)
- SERPINB2 (serpin family B member 2)
- SLC15A2 (solute carrier family 15 member 2)
- TCTN1 (tectonic family member 1)
- TMEM100 (transmembrane protein 100)
- TMSB15A (thymosin beta 15A)
- TTC39A (tetratricopeptide repeat domain 39A)
- TTN (titin)
- ZNF589 (zinc finger protein 589)
